GSE120595_0_v_4_arid2_mouse
Mus musculus (genes given as human orthologs), Harmonizome dataset RummaGEO Gene Perturbation Signatures

vav control hsc rna seq strain c57bl/6 wild type age 8 weeks cre driver hematopoietic stem cell (hsc) indexes vs vav jarid2 ko hsc rna seq strain c57bl/6 age 8 weeks cre driver hematopoietic stem cell (hsc) indexes (RummaGEO, )

Study: GSE120595
Link: https://rummageo.com/term-search?q=GSE120595
Set type: gene perturbation
Association: gene-gene perturbation associations by differential expression of genes across RNA-seq samples from NCBI GEO
Measurement: gene expression by RNA-seq

Increased expression (1478):
AACS AAMP AAR2 ABHD11 ABHD14A ABHD16A ABHD17A ABHD4 ABI3 ABLIM1 ABR ABT1 ABTB1 ACAA2 ACADVL ACD ACOT7 ACSF3 ACTG1 ACTN4 ACTR1A ACTR1B ADAP1 ADD1 ADGRE5
ADGRG1 ADI1 ADISSP ADORA2A ADPRH ADRM1 AEBP1 AEN AGAP3 AGPAT2 AHCY AHNAK AHSA1 AIMP2 AK1 AK2 AKR1A1 AKR1B1 AKT1 AKT2 ALAD ALAS1 ALDH2 ALDOA ALG2
ALKBH6 AMOTL2 AMPD2 ANAPC11 ANAPC5 ANGPTL4 ANKH ANKRD54 ANKRD63 ANKS1A ANPEP ANXA11 ANXA3 ANXA7 AP1M1 AP1S1 AP2S1 AP3S1 APEH APEX1 APH1A APRT ARAP1 ARF1 ARF3
ARFIP2 ARHGAP27 ARHGDIA ARHGDIB ARHGEF10L ARHGEF17 ARPC1B ARPC3 ARPC4 ART4 ASS1 ASXL1 ATF4 ATG101 ATG9B ATMIN ATOX1 ATP13A2 ATP2A3 ATP5F1A ATP5F1B ATP5F1D ATP5MC1 ATP5MC2 ATP5MC3
ATP5PO ATP6V0C ATP6V0D1 ATP8B2 ATP8B4 ATXN10 ATXN7L3 AUP1 B3GALT4 B4GALNT1 B4GALNT4 B4GALT2 B4GALT4 B4GAT1 B9D2 BAD BAG2 BAG6 BAHCC1 BAIAP2 BANF1 BAP1 BATF BCAT2 BCKDHA
BCKDK BCL2L1 BCL7C BHLHE40 BICDL1 BID BIN2 BIN3 BMF BMP8A BMPR1A BMX BOC BOK BOLA1 BOLA2B BOP1 BRK1 BRMS1 BSG BST2 BTBD2 BTF3 BUD23 C11orf68
C11orf96 C12orf57 C16orf54 C19orf25 C1orf198 C1QBP C1QTNF6 C5orf15 C8orf76 CACYBP CAD CALM1 CALR CAMKK1 CAP1 CAPG CAPZB CASC3 CASTOR1 CBR1 CC2D1A CCDC102A CCDC107 CCDC12 CCDC166
CCDC91 CCDC97 CCN3 CCND3 CCNQ CCR2 CCT3 CCT4 CCT6A CD151 CD248 CD300LB CD38 CD48 CD63 CD81 CD82 CDC14B CDC34 CDC37 CDC42EP4 CDC42SE1 CDCA4 CDCA7 CDIPT
CDK18 CDK2AP2 CDK4 CEBPE CENPA CENPB CENPX CEP170B CERCAM CERK CFL1 CHCHD2 CHCHD6 CHDH CHERP CHLSN CHMP1A CHMP6 CHPF2 CHST12 CHST14 CHST15 CHST2 CHST7 CHURC1
CIRBP CISD1 CISH CKAP4 CKB CLDN15 CLEC12A CLEC5A CLIP3 CLN6 CLPP CLPTM1 CLPTM1L CLSTN1 CLTB CLU CLUH CMSS1 CMTM6 CNN2 CNP CNPY3 COASY COL18A1 COL4A1
COL4A2 COLGALT1 COMMD5 COPE COPS6 COPS7A COPZ1 COQ8A COQ9 CORO1A CORO1B CORO2A COTL1 COX4I1 COX4I2 COX5B COX6A1 COX6B1 COX6B2 COX8A CPNE1 CPXM1 CRACD CRAT CRISP1
CRTAP CRTC1 CRTC2 CSF1R CSF2RB CSK CSNK1G2 CSNK2B CTBP1 CTDSP2 CTNNB1 CTSD CTSF CTSG CTSK CTSW CTSZ CTU2 CUTA CYBA CYBB CYP26B1 CYTH3 DAG1 DAGLA
DAP DCAF15 DCP1B DCTD DCTN1 DCTN2 DCTPP1 DCXR DDAH2 DDRGK1 DDX54 DELE1 DERPC DGAT2 DGCR2 DGKZ DHRS3 DHX40 DLGAP4 DLK1 DMWD DNAJB1 DNAJC30 DNLZ DNPH1
DOHH DOK1 DOLK DPH1 DPP9 DRAP1 DRG2 DSPP DSTN DTNBP1 DTX4 DUS2 DUS3L ECE1 ECI1 ECM1 EDEM2 EDF1 EEF1A1 EEF1B2 EEF1D EEF1G EEF2 EEFSEC EFCAB14
EFHD2 EFNA1 EFNB2 EGFL7 EGLN2 EGR1 EHD2 EHD3 EIF1B EIF2B2 EIF3B EIF3D EIF3F EIF3G EIF3H EIF3I EIF3K EIF3L EIF4A3 EIF4B EIF4EBP1 EIF4EBP2 EIF4H EIF5A EIF6
ELANE ELP5 EMC4 EMD ENG ENGASE EPB41L4B EPHB4 EPHB6 EPOR EPX ERCC2 ERGIC1 ERGIC3 ETHE1 ETS2 ETV5 EXT2 F13A1 F2RL3 F7 FAAP100 FAAP20 FADS3 FAM107B
FAM110A FAM110D FAM117B FAM131A FAM168B FAM217A FAM50A FASN FASTK FAU FBL FBP1 FBXL14 FBXL8 FBXO21 FBXO42 FBXW8 FCER1G FCGRT FCHSD1 FCN1 FDPS FDXR FEM1A FGL2
FH FHL1 FIBCD1 FIS1 FKBP10 FKBP1A FKBP2 FKBP4 FLII FLNA FLOT1 FLOT2 FLYWCH1 FMNL3 FNDC10 FPGS FRMD8 FSCN1 FTH1 FTL FXN FXYD5 GAA GABARAP GABARAPL1
GALK1 GALNS GALNT2 GAPDH GAPT GARS1 GATD3 GCAT GCHFR GCSH GDA GEMIN7 GET3 GINS2 GIPC1 GIT1 GJA4 GJB3 GLI2 GLIPR1L1 GLIS2 GLRX2 GLTP GLUD1 GMNN
GNA12 GNAI2 GNAS GNB2 GNB5 GNL1 GORASP1 GOT2 GPAA1 GPR132 GPR137 GPR39 GPSM1 GPSM3 GPX1 GPX3 GPX4 GPX8 GRAMD4 GRK2 GRK6 GRN GRWD1 GSK3A GSN
GSR GSTO1 GTF2H4 GTF3A GTPBP1 GUK1 GUSB H1-0 H2AZ2 H6PD HADH HAGH HBEGF HCFC1R1 HDGF HDHD3 HEBP1 HECTD4 HEXA HEXB HID1 HILPDA HINT1 HINT2 HMGA1
HMGN1 HMGN2 HNRNPAB HOXB9 HP HPS1 HS3ST1 HSD17B10 HSF1 HSP90AB1 HSPA9 HSPBP1 HVCN1 HYAL2 IBA57 ID1 ID2 IDH2 IER3 IFRD2 IFT27 IGF1 IGF2 IGF2BP2 IGFBP4
IGLL1 IGSF6 IKZF4 IL10RA IL11RA IL1R1 IL1R2 IL20RB IL21R IL4R ILF2 ILK ILRUN IMPDH1 IMPDH2 INF2 INHBA INKA1 INPP5J INSC INTS5 IPO4 IRF2BP1 IRF8 ISCA1
ISYNA1 ITGA2B ITGA9 ITGB3 ITM2C ITPK1 ITPR3 ITPRIP ITSN1 JADE2 JAG2 JAGN1 JAM3 JMJD7 JMJD8 JOSD1 JOSD2 JPT2 KANK3 KAT2A KCNAB2 KCNH2 KCNIP3 KCNK5 KCTD10
KDM4B KEAP1 KHK KIAA1671 KIAA2013 KIF21B KLC4 KLF10 KLF11 KLF6 KLHDC3 KLHDC4 KLHL21 KLHL26 KLK8 KPNB1 KRT18 KRTCAP2 LAMA5 LAMP1 LAMTOR4 LAP3 LAPTM4B LARS2 LBHD2
LBP LCN2 LDB1 LDHA LDHD LDLRAP1 LFNG LGALS3 LIMD2 LITAF LMO1 LONP1 LPAR1 LPAR5 LRG1 LRP10 LRRC15 LRRC47 LRRC59 LRRC61 LRWD1 LSM4 LTA4H LTB4R LTBP4
LTBR LTF LY86 LYPLA2 MAF1 MAGED2 MAN1C1 MAN2B2 MAP2K1 MAP2K5-DT MAP3K11 MAP4K1 MAP4K2 MAPK13 MAPK3 MAPK7 MAPKAPK2 MAPKAPK3 MARCKSL1 MARS1 MATK MATN3 MAZ MBOAT1 MBOAT2
MBOAT7 MCEMP1 MCF2L MCM2 MCM6 MCRIP1 MCRIP2 MCRS1 MEA1 MED22 MED28 MEN1 MEPCE METTL13 METTL27 METTL9 MFAP2 MFGE8 MFNG MGMT MID1IP1 MIF MINDY1 MKNK2 MLEC
MLLT1 MMP9 MNT MOCS1 MOGAT2 MOGS MPC2 MPDU1 MPO MPST MRAS MRM1 MRM2 MRM3 MRPL12 MRPL2 MRPL23 MRPL28 MRPL34 MRPL36 MRPL38 MRPL4 MRPL52 MRPL54 MRPL9
MRPS12 MRPS15 MRPS18B MRPS2 MRPS6 MRPS7 MSRA MST1R MSTO1 MTA1 MTCH1 MTCL2 MTHFD1L MTMR3 MTSS2 MTX1 MVB12A MVD MYBBP1A MYCN MYD88 MYDGF MYL6 MYLK MYO1E
MYO7A MZB1 NAA60 NAB2 NACC1 NADK NAP1L4 NAXD NAXE NBEAL2 NCAM2 NCAPH2 NCF1 NCKAP1 NCLN NCS1 NDNF NDST1 NDST2 NDUFA10 NDUFA11 NDUFA12 NDUFA8 NDUFAF8 NDUFB6
NDUFB8 NDUFB9 NDUFS7 NECAP2 NEFH NES NFIC NFKBIB NHERF1 NHERF2 NHLRC1 NHSL2 NIBAN1 NIBAN2 NINJ1 NKIRAS2 NKX3-1 NLE1 NMB NME4 NMRAL1 NOB1 NOC2L NOC4L NOL6
NOP10 NOP53 NPC2 NPEPL1 NPL NPM3 NPTXR NR1D1 NR2C2AP NRM NT5C NT5C3B NT5DC2 NT5M NTMT1 NUBP2 NUCB1 NUDC NUDT8 NUP210 NUP62 NUTF2 NYNRIN OAZ1 OBSCN
OBSL1 ODC1 OGFOD2 OGFOD3 ORAI2 ORAI3 ORMDL3 OSBPL5 OSGEP OSGIN1 OTUB1 P2RX1 P2RX7 P3H4 P4HB PA2G4 PABPC4 PACS1 PADI4 PAFAH1B3 PAM16 PARK7 PBX1 PBX2 PCBD1
PCBP1 PCDHA6 PCDHGC4 PCIF1 PCSK4 PDCD6 PDE2A PDE9A PDGFB PDGFC PDIA3 PDK2 PDLIM1 PDLIM7 PEA15 PEBP1 PEF1 PER1 PEX14 PEX39 PEX6 PFKL PFN1 PGAM1 PGD
PGLYRP1 PGLYRP2 PGRMC1 PHB1 PHB2 PHC2 PHETA1 PHGDH PHLDA3 PIEZO1 PIGQ PIH1D1 PIK3CD PIK3R2 PIK3R6 PIM2 PIN1 PINK1 PIP5K1C PITPNM1 PKM PKN3 PLAC8 PLAGL1 PLCG2
PLCXD1 PLEKHG6 PLEKHJ1 PLIN3 PLK1 PLOD3 PLP2 PLPP2 PLPP7 PLPPR3 PLXDC2 PLXNA1 PLXNA3 PLXNB2 PLXND1 PMF1 PMM1 PMPCA PNPLA2 PNPO PODXL POFUT2 POLD1 POLD2 POLR1D
POLR2E POMGNT2 POP7 POR PORCN PPA1 PPAN PPDPF PPIA PPIB PPP1CA PPP1R15A PPP1R16B PPP1R18 PPP1R8 PPP1R9B PPP2R1A PPP5C PRDX1 PRDX5 PRELID1 PREP PREX1 PRG3 PRKAB1
PRKACA PRKAR1B PRKCA PRKCH PRMT2IP PRODH PRPF8 PRR5 PRSS57 PRTN3 PRXL2A PSAP PSKH1 PSMB10 PSMB2 PSMB3 PSMB4 PSMB5 PSMD5 PSMD7 PSMD8 PSME1 PSME3 PSMG3 PTBP1
PTK2B PTOV1 PTP4A3 PTPA PTPRCAP PTPRF PTPRM PTPRU PTTG1IP PUF60 PUS1 PUS7L PXN PYCR2 PYGM PYURF QDPR QSOX1 QTRT1 R3HDM4 RAB11FIP5 RAB1B RAB35 RAB3A RAB3IL1
RAB44 RAB4A RAB4B RAB6B RAB7B RABAC1 RAC2 RACK1 RALB RALGDS RAMP1 RANBP3 RANGRF RAPGEF1 RARB RASA4 RASD1 RASL11A RBCK1 RBFA RBM14 RBM38 RBP1 RBPMS2 RCC1L
RCC2 RCL1 RCN3 RD3 RDM1 REEP2 REEP6 RELA REM1 REX1BD RFC5 RFNG RFTN1 RFTN2 RGP1 RGS19 RHBDD2 RHBDD3 RHBDF1 RHOF RHOG RHOT2 RIPOR3 RNASE10 RNASE2
RNASEH2C RNF187 RNF220 RNF26 RNF41 RNH1 RNPS1 ROBO4 ROR2 RPL10 RPL11 RPL13 RPL13A RPL14 RPL15 RPL18 RPL18A RPL19 RPL21 RPL22 RPL23A RPL24 RPL26 RPL27 RPL27A
RPL28 RPL29 RPL3 RPL32 RPL35A RPL36 RPL37A RPL38 RPL39 RPL41 RPL6 RPL7 RPL7A RPL8 RPL9 RPLP1 RPLP2 RPN1 RPS10 RPS11 RPS13 RPS14 RPS15 RPS15A RPS16
RPS17 RPS18 RPS19 RPS2 RPS20 RPS21 RPS23 RPS26 RPS27A RPS28 RPS29 RPS3 RPS3A RPS4X RPS5 RPS6 RPS8 RPS9 RPSA RPUSD1 RRAGA RRM2 RRP1 RRP8 RRP9
RTCA RTKN RUSC1 RUSF1 RUVBL2 RXRA RXRB S100A10 S100A11 S100A6 S100A8 S100A9 S1PR3 S1PR4 SACK1G SAE1 SAMD1 SAMM50 SAR1A SART3 SAYSD1 SBF1 SBNO2 SCAMP4 SCARB1
SCARF1 SCO2 SDF2L1 SDF4 SDHD SDR39U1 SEC14L2 SEC61A1 SEC61B SELENOH SELENOM SELENON SELENOW SELL SELP SELPLG SEMA4A SEPTIN9 SERPINE2 SERPINH1 SERTAD1 SETD1A SF1 SF3A2 SF3B4
SF3B5 SGF29 SGMS2 SGTA SH2B2 SH2B3 SH2D5 SH3BGRL3 SH3BP5 SH3GL1 SH3GLB2 SH3PXD2B SHARPIN SHC1 SHMT2 SHQ1 SIGMAR1 SIPA1 SIRPA SIVA1 SLC16A13 SLC16A2 SLC18A1 SLC19A1 SLC25A1
SLC25A10 SLC25A11 SLC25A3 SLC25A39 SLC25A4 SLC25A5 SLC29A1 SLC2A1 SLC2A5 SLC35B2 SLC35C1 SLC35E4 SLC35H1 SLC39A13 SLC39A7 SLC3A2 SLC40A1 SLC48A1 SLC75A1 SLC7A5 SLC9A1 SLCO2B1 SLCO4A1 SLPI SMAD3
SMAD7 SMAGP SMARCB1 SMG8 SMIM12 SMIM14 SMIM7 SMO SMPD1 SMYD2 SMYD5 SND1 SNN SNRPA SNRPB SNRPD1 SNRPD3 SNU13 SNX17 SNX8 SOCS2 SOCS3 SOD1 SORBS3 SORCS1
SORD SPAG7 SPCS2 SPHK2 SPINT2 SPNS2 SPNS3 SPPL2B SPRY1 SQSTM1 SRM SSH3 SSR2 SSR4 SSU72 ST3GAL2 ST6GALNAC4 STARD13 STARD3 STK11 STK25 STOML2 STRN4 STT3B STUB1
STX1A STXBP6 SUCLG2 SUMO2 SURF4 SUSD3 SWSAP1 SYCE2 SYDE1 SYNGR1 SYNGR2 SZRD1 TACR1 TAGLN2 TAMM41 TARBP2 TAS1R1 TBC1D16 TBC1D17 TBKBP1 TBXA2R TCF25 TCN2 TECR TEX264
TEX35 TGFB1I1 TGFBR3 TGIF2 TGM1 TGM2 THAP11 THAP7 THOC3 THOP1 TIAM1 TIE1 TIFAB TIMELESS TIMM13 TIMM50 TIMP3 TJP1 TKT TLE5 TM4SF1 TMC6 TMCO4 TMED2 TMED3
TMEM106C TMEM109 TMEM11 TMEM115 TMEM119 TMEM120A TMEM150A TMEM161A TMEM176A TMEM176B TMEM204 TMEM214 TMEM250 TMEM254 TMEM37 TMEM41A TMEM42 TMEM59 TMEM86A TMEM9 TNFRSF13C TNFRSF1A TNFRSF1B TNFRSF25 TNS2
TOM1 TOM1L2 TOMM22 TOMM6 TOR1A TOR4A TP53 TPGS1 TPI1 TPRG1L TPST2 TRADD TRAPPC10 TRAPPC5 TRIB2 TRIB3 TRIM28 TRIM45 TRIM47 TRIP6 TRMT112 TRMT61A TRPC4AP TRPT1 TSC22D1
TSFM TSPAN13 TSPAN14 TSPAN4 TSPAN9 TSPO TSPOAP1 TSR2 TSSC4 TST TTC7B TTLL12 TUBA1B TUBA1C TUBB TUBB4B TUBB6 TWF2 TXLNA TXN2 TXNDC5 TXNIP TXNRD1 TXNRD3 TYROBP
UBA1 UBE2C UBE2V1 UBE2Z UBL7 UBTF UBXN1 UCK2 UCP2 UHRF1 UNC119B UNC93B1 UQCC2 UQCC3 UQCR11 UQCRC1 UQCRH USE1 USF2 USP30 USP50 VAMP5 VARS1 VASP VAV2
VCP VDAC1 VEGFB VKORC1 VPS25 VPS37C VPS52 VSIR VTI1B WASF2 WASHC1 WBP1L WBP2 WDR18 WDR4 WDR6 WDR83OS WDTC1 WIPI2 WNT2 XRCC3 XTBD1 XXYLT1 YAF2 YBX3
YIF1A YIF1B YIPF3 YKT6 YPEL3 YWHAG ZBTB22 ZBTB47 ZCCHC24 ZFP36 ZFPL1 ZMAT5 ZMIZ2 ZNF212 ZNF213 ZNF296 ZNF367 ZNF496 ZNF503 ZNF524 ZNF592 ZNF706 ZNF740 ZNF76 ZNHIT1
ZNRD2 ZSWIM4 ZYX

Decreased expression (408):
ABHD18, ABI3BP, ABL2, ABRA, ACADL, ACADSB, ACBD5, ACSL6, ADAM22, ADGRB3, ADGRL4, AGMO, AHCTF1, AKAP13, ALMS1, ALPK1, AMN1, ANGPT2, ANKMY1, AP1S3, APOA2, APOBEC3H, APOL6, ARGLU1, ARHGAP26,
ARHGEF2, ASH1L, ASXL2, ASXL3, ATAD2, ATF7IP, ATRX, ATXN1, B3GALT1, B3GNT5, B4GALT3, BANK1, BAZ2B, BCLAF1, BDKRB1, BHLHE41, BHMT, BICD1, BIRC6, BPI, BRAF, BRPF1, BTBD16, BTNL9, C14orf39,
C2CD5, CA1, CA12, CA2, CACNA1E, CACNB2, CACNG2, CAPRIN2, CARF, CCAR1, CCDC171, CCDC39, CCDC78, CCDC88A, CCDC92B, CCL2, CCNB1IP1, CCNT2, CD1D, CD74, CD84, CDC42EP2, CDC7, CDH7, CDK6,
CDKN2C, CENPF, CENPL, CEP112, CEP162, CEP290, CEP78, CERKL, CES5A, CFAP210, CFAP74, CGREF1, CHD2, CHEK2, CHIC1, CHRM3, CLASP2, CLEC1A, CLGN, CLK1, CNTRL, COL1A2, CRAMP1, CREB5, CRYBG3,
CSMD3, CSPP1, CSRNP3, CTCFL, CTDSPL2, CTNNA3, CWF19L2, CYYR1, DCT, DCUN1D5, DHTKD1, DLG4, DLX1, DNAAF11, DNAH8, DNAJB7, DOCK10, DPP4, DPPA2, DTNA, DZIP1, EPS8L1, ERLN, ERMAP, FAM135B,
FAM149A, FBLN2, FBXO40, FGD4, FGF9, FMO1, FNBP1L, FNBP4, FOXR1, FRMPD3, GALK2, GALNT6, GALNTL6, GDPD3, GFM2, GIT2, GKAP1, GLRB, GPA33, GPR21, GPR26, GPR45, GRK4, GUCA1B, HECTD2,
HECW1, HEMGN, HERC1, HERC6, HLA-DOB, HLA-DQA1, HLTF, HMGCLL1, HMMR, HNRNPH3, HNRNPR, HNRNPU, HPGDS, HYKK, IFI27L2, IGSF9B, IKZF2, IL21, IL23A, IRAG1, ITGA4, JCHAIN, KCNMA1, KIF15, KIF20B,
KIF9, KIT, KLHL31, KLHL32, KLHL33, KMT2D, KRIT1, L3MBTL1, LENEP, LHFPL4, LIX1L, LMX1A, LOC124904660, LOX, LRATD1, LRRC18, LRRC30, LRRC58, LRRC66, LRTM1, LUC7L2, LUC7L3, MAML2, MAMLD1, MAP3K1,
MAP3K12, MARCHF11, MASTL, MC5R, MCC, MCMDC2, MCUR1, MEIOB, MGST2, MIS18BP1, MNS1, MPZ, MPZL1, MSLN, MUC6, MYEF2, MYSM1, NAALADL2, NANOG, NANOS1, NCAM1, NCAN, NCKAP5, NEB, NEGR1,
NFAT5, NFIA, NIPAL2, NMRK2, NOCT, NOL4, NPFFR1, NRIP2, NRXN1, NSD1, NSUN7, NUF2, OGA, OGT, OLFML1, OMD, ONECUT2, OR10X1, OR1R1, OR4K5, OR4P4, OR52H1, OSTM1, P2RY14, PABPC4L,
PAX9, PAXBP1, PCF11, PECAM1, PHKG1, PHYHIPL, PIK3C2A, PITPNC1, PLA2G4B, PLSCR2, PNISR, PNN, POU6F2, PPM1K, PPOX, PPP1R9A, PRDM9, PRODH2, PROM2, PRPF38B, PRPF39, PRR15, PRRC2C, PRRX1, PRUNE2,
PRXL2C, PSMA8, PTEN, PTPN22, R3HDM1, RABGAP1, RADX, RALGPS2, RANBP3L, RASGRP1, RBM25, RBM26, RBM44, RBM47, RBP7, RCCD1, RELCH, RGS1, RHAG, RIGI, RIOK1, RIOK3, RNASE6, RNF17, RNPEP,
ROCK1, RPRD1A, SAMD15, SAMD9L, SCLT1, SEMA3C, SENP7, SERPINI1, SERTM2, SFPQ, SGIP1, SHANK1, SHOC2, SIX4, SLAMF8, SLC2A2, SLC38A11, SLC39A2, SLC5A3, SLC6A1, SLC6A2, SLC6A4, SLC7A2, SMAD9, SMARCAD1,
SMC4, SMCO1, SMTNL1, SNX29, SOAT1, SOX4, SOX6, SPACA6, SPATA1, SPATA46, SPHK1, SRCAP, SREK1, SRSF2, SSBP1, SSR1, STAT1, STRBP, STXBP4, STYX, SYNE2, SYNPO2, SYT9, TASL, TCF7L2,
TET2, TFEC, THEMIS, TIAL1, TM6SF1, TMC1, TMCC1, TMEM117, TMEM161B, TMEM170B, TMEM181, TMEM243, TMEM35A, TMEM52B, TMEM91, TOP2A, TRA2B, TRAPPC6B, TRIM6, TRPM6, TRPM7, TRRAP, TTC23, TTC9, TTPAL,
TTYH1, TUG1, TXLNG, UBA6, UBASH3A, UBE2K, UBN2, UFL1, UFSP2, UNC5CL, UPB1, USP18, USP37, UVSSA, YOD1, ZBTB1, ZBTB11, ZBTB18, ZBTB20, ZBTB35, ZBTB44, ZC3H7A, ZFC3H1, ZFP57, ZGRF1,
ZNF207, ZNF260, ZNF263, ZNF488, ZNF512, ZNF638, ZNF644, ZSCAN26
